# terguride-4633

Organism: Homo sapiens
Source: Harmonizome dataset CMAP Signatures of Differentially Expressed Genes for Small Molecules
Set type: small molecule perturbation
Association: gene-small molecule associations by differential expression of gene following small molecule perturbation
Measurement: gene expression by microarray

Increased expression (97):
CD74 CNKSR2 FBXL7 CYP4F8 FOS HTR3B HES2 ADGRD2 CA5B INTS15 RRAGD SPI1 ARHGAP35 AFF1 ADGB CWF19L1 KCNQ1 EXO5 CDC25C SUGP1 RFXAP PIP5K1A CENPI GRK4 MRE11
UGT2B15 FRMD4B MLLT3 UTY TAPBP RAB35 PLA2G3 BCL6 VCX2 AFF4 HOXC13 THSD7A HIPK3 ZNF675 MTHFR POM121 EPHA7 RGS5 PCYT1A TMF1 SCD SGK2 FLT3LG FCF1 PDE4DIP
ARTN R3HCC1L GCNT4 TUBGCP2 EYA4 CYP2W1 PHLDB1 ZHX3 FKBP10 CEACAM5 MVB12B C11orf16 GRIA3 HOXC4 SERPINI2 DBT IL4 ETV1 ARHGAP28 ALK SCYL2 HMOX1 HLF GZMK CSDC2
SOCS3 HOXB2 APC CCKAR FRS2 PLK4 PRKG1 IL6 TRIM29 CBL GPR135 PATZ1 FYB1 RHO CELA2A N4BP2L2 RNF6 SRSF1 KCNE2 SIGLEC8 PIGO PKD2L2

Decreased expression (96):
- PLD2 (phospholipase D2)
- GRAMD1C (GRAM domain containing 1C)
- NPFFR1 (neuropeptide FF receptor 1)
- NCS1 (neuronal calcium sensor 1)
- KRTAP1-3 (keratin associated protein 1-3)
- MRNIP (MRN complex interacting protein)
- AP1G2 (adaptor related protein complex 1 subunit gamma 2)
- NTF3 (neurotrophin 3)
- ERO1B (endoplasmic reticulum oxidoreductase 1 beta)
- ALG12 (ALG12 alpha-1,6-mannosyltransferase)
- ANKRD40 (ankyrin repeat domain 40)
- HDAC11 (histone deacetylase 11)
- ERMAP (erythroblast membrane associated protein (Scianna blood group))
- LOC100129648
- HDAC7 (histone deacetylase 7)
- PARM1 (prostate androgen-regulated mucin-like protein 1)
- RELB (RELB proto-oncogene, NF-kB subunit)
- DNM3 (dynamin 3)
- TAP1 (transporter 1, ATP binding cassette subfamily B member)
- MBTD1 (mbt domain containing 1)
- ANKFY1 (ankyrin repeat and FYVE domain containing 1)
- PRR15L (proline rich 15 like)
- NR1H4 (nuclear receptor subfamily 1 group H member 4)
- PKD1L1-AS1 (PKD1L1 antisense RNA 1)
- KLHL36 (kelch like family member 36)
- GSTA3 (glutathione S-transferase alpha 3)
- USP20 (ubiquitin specific peptidase 20)
- HSPA1L (heat shock protein family A (Hsp70) member 1 like)
- ZNF137P (zinc finger protein 137, pseudogene)
- TMEM131L (transmembrane 131 like)
- SKI (SKI proto-oncogene)
- CD79A (CD79a molecule)
- CIDEB (cell death inducing DFFA like effector b)
- OLFM4 (olfactomedin 4)
- NRN1 (neuritin 1)
- PODXL2 (podocalyxin like 2)
- ASTN1 (astrotactin 1)
- LINC00597 (long independently transcribed non-coding RNA 597)
- SPINK1 (serine peptidase inhibitor Kazal type 1)
- STAG3L4 (STAG3 cohesin complex component like 4 (pseudogene))
- CREB5 (cAMP responsive element binding protein 5)
- MFSD11 (major facilitator superfamily domain containing 11)
- NEUROD1 (neuronal differentiation 1)
- SCIN (scinderin)
- IGKV3-20 (immunoglobulin kappa variable 3-20)
- ALPK1 (alpha kinase 1)
- ZNF230 (zinc finger protein 230)
- SLN (sarcolipin)
- SYNE3 (spectrin repeat containing nuclear envelope family member 3)
- NNAT (neuronatin)
- CTSK (cathepsin K)
- MPP3 (MAGUK p55 scaffold protein 3)
- TSNAXIP1 (translin associated factor X interacting protein 1)
- LRP5L (LDL receptor related protein 5 like (pseudogene))
- PLA2G2A (phospholipase A2 group IIA)
- TAF15 (TATA-box binding protein associated factor 15)
- SCN1B (sodium voltage-gated channel beta subunit 1)
- FSTL3 (follistatin like 3)
- ZSCAN2 (zinc finger and SCAN domain containing 2)
- NYNRIN (NYN domain and retroviral integrase containing)
- PPP1R3C (protein phosphatase 1 regulatory subunit 3C)
- VWA1 (von Willebrand factor A domain containing 1)
- LOC202181
- COMP (cartilage oligomeric matrix protein)
- TSPAN2 (tetraspanin 2)
- CSAD (cysteine sulfinic acid decarboxylase)
- SCARA3 (scavenger receptor class A member 3)
- H3C11 (H3 clustered histone 11)
- CIDEC (cell death inducing DFFA like effector c)
- TM7SF3 (transmembrane 7 superfamily member 3)
- TMEM209 (transmembrane protein 209)
- GPR3 (G protein-coupled receptor 3)
- LIMS2 (LIM zinc finger domain containing 2)
- MRPL41 (mitochondrial ribosomal protein L41)
- SFRP5 (secreted frizzled related protein 5)
- COL9A3 (collagen type IX alpha 3 chain)
- GAR1 (GAR1 ribonucleoprotein)
- SYNGR3 (synaptogyrin 3)
- MAP3K7CL (MAP3K7 C-terminal like)
- CCZ1B (CCZ1B vacuolar protein trafficking and biogenesis associated)
- ZFP30 (ZFP30 zinc finger protein)
- KIAA0513 (KIAA0513)
- SLC4A8 (solute carrier family 4 member 8)
- TRMT9B (tRNA methyltransferase 9B (putative))
- PXMP4 (peroxisomal membrane protein 4)
- GUCY1B2 (guanylate cyclase 1 soluble subunit beta 2 (pseudogene))
- CHRDL1 (chordin like 1)
- PDE8B (phosphodiesterase 8B)
- ASAP1-IT1 (ASAP1 intronic transcript 1)
- OR1G1 (olfactory receptor family 1 subfamily G member 1)
- HOXC8 (homeobox C8)
- CGA (glycoprotein hormones, alpha polypeptide)
- FAM110B (family with sequence similarity 110 member B)
- ABL2 (ABL proto-oncogene 2, non-receptor tyrosine kinase)
- ZNF571 (zinc finger protein 571)
- OTUB2 (OTU deubiquitinase, ubiquitin aldehyde binding 2)
